Set: ERBB3 KNOCKDOWN HUMAN GSE19921 SAMPLE 1897
Species: Homo sapiens
Database: KEA3, kinase perturbations GEO library
Content: genes that change after a single kinase is perturbed (GEO study)

Genes (271):
AARS1, ABCA2, ACLY, ACOT4, ADIPOR1, AHCY, AHNAK2, AKR7A2, AKR7A3, ALDOA, ALG3, ANAPC5, ANLN, AREG, ARF1, ARL6IP1, ARV1, ASPH, ASS1, ATP5MC1, ATP5MC2, ATP5MF, ATP6V0C, AURKA, AZGP1,
BHLHE40, BPNT1, CA12, CA8, CAPRIN1, CAPZB, CBX5, CCNB1, CCT3, CCT6A, CDKN3, CDV3, CENPL, CERS2, CNBP, CNIH4, COXFA4, CPSF2, CRIM1, CRYBG1, CSNK2B, CTSD, CXCL12, DCAF6, DCPH1,
DCTN3, DEGS2, DEK, DHTKD1, DLG5, DTL, EEF1A2, EEF2, EFHD1, EI24, EIF1, EIF2B1, EIF2S1, EIF2S3, EIF4H, ELOVL5, ELOVL7, EMP2, ENO1, EPRS1, ERBB3, ERH, ETNK2, FASN, FDFT1,
FHL2, FJX1, FLII, FLNB, G3BP1, GAGE1, GAGE12C, GAGE13, GAGE2E, GAGE8, GALNT6, GARS1, GATA3, GDI1, GLUD2, GNAS, GNB4, GPX4, GREB1, GRHPR, GRINA, GTSF1, GUCD1, H1-2, H1-4,
H1-5, H2AC16, H2AC18, H2AC20, H2AC7, H3C11, H3C2, H3C7, HEATR1, HNRNPU, HYOU1, IARS1, IARS2, IER3, IFITM10, IGFBP4, IL6ST, ILF2, JPT1, KCTD3, KIF5B, KPNA2, KRT19, LDHA, LGALS1,
LMAN1, LMNA, LOC285847, LONP2, LRRC58, LTAP1, LTBP1, MAN1A1, MAP3K1, MCM7, MDH2, MGP, MIF, MINDY1, MPHOSPH6, MRFAP1, MRPL24, MTHFD2, MTPN, MUC1, MYBL1, NABP2, NADK2, NAP1L1, NAXE,
NBL1, NCAPD3, NEBL, NFIC, NHERF1, NLRP2, NME1-NME2, NOMO2, NQO1, NT5DC2, NUF2, NUP210, OLFM1, P4HB, PA2G4, PBX1, PEG10, PFKFB3, PGR, PGRMC1, PIAS3, PLOD2, POLD2, POLDIP2, PPIF,
PPP1CC, PRAME, PRC1, PRELID3B, PRLR, PRR13, PSMF1, PTGES, PTTG1, PXK, PXMP4, RABEP1, RACGAP1, RACK1, RANBP3L, RBM34, REEP6, RFC5, RHNO1, RMND1, RMRP, RNF187, RNU5E-1, RPL12, RPL13A,
RPL14, RPL23A, RPL35, RPL38, RPL41P5, RPL7, RPS15A, RPS18, RPS2, RPS21, RPS26, RPS27, RPS27A, RPS28, RPS4X, SACK1D, SATB1, SCD, SELENOP, SERINC3, SHISA2, SHMT2, SLC25A1, SLC3A2, SLC7A5,
SNORD33, SNORD3D, SNORD76, SQSTM1, SRGAP2, SRM, SRPRB, STC2, STRAP, TAB2, TAF9B, TBL1XR1, TCP1, TFG, TGFB3, TMED10, TMEM183A, TMEM97, TOB1, TOMM70, TOP2A, TOPBP1, TPD52L1, TPX2, TRIP13,
TRPS1, TSNAX-DISC1, TTC39A, TUBA1B, TUBA4A, TUBB, TUBB4B, TUBG1, UBAP2L, UBE2T, UBL3, UCK2, UHMK1, VDAC3, VKORC1, WDR26, WNK1, WWC3, XBP1, YWHAG, ZWINT
